Organism: Homo sapiens
Source: Harmonizome dataset Tahoe Therapeutics Tahoe 100M Perturbation Atlas
Set type: drug perturbation
Association: gene-drug perturbation associations by differential expression of gene following drug perturbation
Measurement: gene expression by RNA-seq

Increased expression (100):
- FLNB (filamin B)
- PLEC (plectin)
- PODXL (podocalyxin like)
- MYH9 (myosin heavy chain 9)
- RBM39 (RNA binding motif protein 39)
- ITCH (itchy E3 ubiquitin protein ligase)
- TIMP3 (TIMP metallopeptidase inhibitor 3)
- TMSB4X (thymosin beta 4 X-linked)
- PTMA (prothymosin alpha)
- TRIO (trio Rho guanine nucleotide exchange factor)
- OGA (O-GlcNAcase)
- COL17A1 (collagen type XVII alpha 1 chain)
- ESYT2 (extended synaptotagmin 2)
- B4GALT5 (beta-1,4-galactosyltransferase 5)
- BLCAP (BLCAP apoptosis inducing factor)
- MEF2A (myocyte enhancer factor 2A)
- GRB10 (growth factor receptor bound protein 10)
- NCOR2 (nuclear receptor corepressor 2)
- EFHD2 (EF-hand domain family member D2)
- SQLE (squalene epoxidase)
- HSPG2 (heparan sulfate proteoglycan 2)
- PHLDB2 (pleckstrin homology like domain family B member 2)
- KDM6A (lysine demethylase 6A)
- MSN (moesin)
- KCNK1 (potassium two pore domain channel subfamily K member 1)
- EHBP1L1 (EH domain binding protein 1 like 1)
- TNIP1 (TNFAIP3 interacting protein 1)
- KIAA1217 (KIAA1217)
- RICTOR (RPTOR independent companion of MTOR complex 2)
- TPM3 (tropomyosin 3)
- ABTB2 (ankyrin repeat and BTB domain containing 2)
- BCL2L1 (BCL2 like 1)
- ADAMTS16 (ADAM metallopeptidase with thrombospondin type 1 motif 16)
- LAMA5 (laminin subunit alpha 5)
- SMAD3 (SMAD family member 3)
- FLNA (filamin A)
- LMNA (lamin A/C)
- MCL1 (MCL1 apoptosis regulator, BCL2 family member)
- ANKRD33B (ankyrin repeat domain 33B)
- APP (amyloid beta precursor protein)
- PTPN1 (protein tyrosine phosphatase non-receptor type 1)
- WSB1 (WD repeat and SOCS box containing 1)
- NAV2 (neuron navigator 2)
- FOSL1 (FOS like 1, AP-1 transcription factor subunit)
- KRT6A (keratin 6A)
- SDC4 (syndecan 4)
- DDX60L (DExD/H-box 60 like)
- SLC6A6 (solute carrier family 6 member 6)
- DHRS3 (dehydrogenase/reductase 3)
- PTPRJ (protein tyrosine phosphatase receptor type J)
- BHLHE40 (basic helix-loop-helix family member e40)
- FNIP1 (folliculin interacting protein 1)
- EMP1 (epithelial membrane protein 1)
- NPM1 (nucleophosmin 1)
- NECTIN4 (nectin cell adhesion molecule 4)
- SMG1 (SMG1 nonsense mediated mRNA decay associated PI3K related kinase)
- SLCO1B3 (solute carrier organic anion transporter family member 1B3)
- KRT17 (keratin 17)
- POLR2A (RNA polymerase II subunit A)
- MEGF6 (multiple EGF like domains 6)
- MPRIP (myosin phosphatase Rho interacting protein)
- SLK (STE20 like kinase)
- AMOTL1 (angiomotin like 1)
- SERINC3 (serine incorporator 3)
- HSD17B2 (hydroxysteroid 17-beta dehydrogenase 2)
- BCAR3 (BCAR3 adaptor protein, NSP family member)
- SLMAP (sarcolemma associated protein)
- TINAGL1 (tubulointerstitial nephritis antigen like 1)
- PCDH1 (protocadherin 1)
- NAMPT (nicotinamide phosphoribosyltransferase)
- LAMC1 (laminin subunit gamma 1)
- DIDO1 (death inducer-obliterator 1)
- EPB41L1 (erythrocyte membrane protein band 4.1 like 1)
- UBA6 (ubiquitin like modifier activating enzyme 6)
- ZC3HAV1 (zinc finger CCCH-type containing, antiviral 1)
- LAMC2 (laminin subunit gamma 2)
- OGT (O-linked N-acetylglucosamine (GlcNAc) transferase)
- PRRC2C (proline rich coiled-coil 2C)
- CEP250 (centrosomal protein 250)
- YWHAQ (tyrosine 3-monooxygenase/tryptophan 5-monooxygenase activation protein theta)
- B2M (beta-2-microglobulin)
- PFKFB2 (6-phosphofructo-2-kinase/fructose-2,6-biphosphatase 2)
- SPAG9 (sperm associated antigen 9)
- ADM (adrenomedullin)
- ARFGEF2 (ARF guanine nucleotide exchange factor 2)
- ZNFX1 (zinc finger NFX1-type containing 1)
- RAB6A (RAB6A, member RAS oncogene family)
- MYO10 (myosin X)
- LRRFIP2 (LRR binding FLII interacting protein 2)
- HERC3 (HECT and RLD domain containing E3 ubiquitin protein ligase 3)
- CAPRIN2 (caprin family member 2)
- CD47 (CD47 molecule)
- DDX17 (DEAD-box helicase 17)
- SRRM1 (serine and arginine repetitive matrix 1)
- ANXA11 (annexin A11)
- NAB1 (NGFI-A binding protein 1)
- ETS1 (ETS proto-oncogene 1, transcription factor)
- PTK2 (protein tyrosine kinase 2)
- OPTN (optineurin)
- CTTN (cortactin)

Decreased expression (100):
- CD55 (CD55 molecule (Cromer blood group))
- GAPDH (glyceraldehyde-3-phosphate dehydrogenase)
- MT2A (metallothionein 2A)
- NDRG1 (N-myc downstream regulated 1)
- HSPA5 (heat shock protein family A (Hsp70) member 5)
- MBNL1 (muscleblind like splicing regulator 1)
- TMSB10 (thymosin beta 10)
- IL1RAPL1 (interleukin 1 receptor accessory protein like 1)
- RPLP1 (ribosomal protein lateral stalk subunit P1)
- ENO1 (enolase 1)
- ASPH (aspartate beta-hydroxylase)
- DPYD (dihydropyrimidine dehydrogenase)
- INTS6 (integrator complex subunit 6)
- PDE4D (phosphodiesterase 4D)
- HMGA2 (high mobility group AT-hook 2)
- CD44 (CD44 molecule (IN blood group))
- IFITM3 (interferon induced transmembrane protein 3)
- RPS6 (ribosomal protein S6)
- LOC112694756 (uncharaterized LOC112694756)
- RPS19 (ribosomal protein S19)
- ITGA2 (integrin subunit alpha 2)
- STC1 (stanniocalcin 1)
- S100A10 (S100 calcium binding protein A10)
- RPLP2 (ribosomal protein lateral stalk subunit P2)
- HSP90AA1 (heat shock protein 90 alpha family class A member 1)
- CDK6 (cyclin dependent kinase 6)
- RPS8 (ribosomal protein S8)
- S100A6 (S100 calcium binding protein A6)
- IFITM1 (interferon induced transmembrane protein 1)
- FTL (ferritin light chain)
- RPL30 (ribosomal protein L30)
- DST (dystonin)
- RPL35A (ribosomal protein L35a)
- TPT1 (tumor protein, translationally-controlled 1)
- RPL34 (ribosomal protein L34)
- PHLDA1 (pleckstrin homology like domain family A member 1)
- CYB5R3 (cytochrome b5 reductase 3)
- FNDC3B (fibronectin type III domain containing 3B)
- RPL27A (ribosomal protein L27a)
- PRSS23 (serine protease 23)
- RPL23 (ribosomal protein L23)
- RAD51B (RAD51 paralog B)
- RPL12 (ribosomal protein L12)
- UBC (ubiquitin C)
- RPL32 (ribosomal protein L32)
- TOP2A (DNA topoisomerase II alpha)
- FAF1 (Fas associated factor 1)
- FOXP1 (forkhead box P1)
- PPDPF (pancreatic progenitor cell differentiation and proliferation factor)
- SMYD3 (SET and MYND domain containing 3)
- RPLP0 (ribosomal protein lateral stalk subunit P0)
- SLC38A2 (solute carrier family 38 member 2)
- RPL8 (ribosomal protein L8)
- RPL11 (ribosomal protein L11)
- IMMP2L (inner mitochondrial membrane peptidase subunit 2)
- GBE1 (1,4-alpha-glucan branching enzyme 1)
- RPS23 (ribosomal protein S23)
- TXNRD1 (thioredoxin reductase 1)
- KLF5 (KLF transcription factor 5)
- FN1 (fibronectin 1)
- LDHA (lactate dehydrogenase A)
- RPS27A (ribosomal protein S27a)
- HSPH1 (heat shock protein family H (Hsp110) member 1)
- DOK5 (docking protein 5)
- IGFBP4 (insulin like growth factor binding protein 4)
- MYOF (myoferlin)
- MAML2 (mastermind like transcriptional coactivator 2)
- HMGB1 (high mobility group box 1)
- ATP5F1E (ATP synthase F1 subunit epsilon)
- MYO9A (myosin IXA)
- BRIP1 (BRCA1 interacting DNA helicase 1)
- HSP90B1 (heat shock protein 90 beta family member 1)
- CSMD2 (CUB and Sushi multiple domains 2)
- AGAP1 (ArfGAP with GTPase domain, ankyrin repeat and PH domain 1)
- GNAS (GNAS complex locus)
- RPS27 (ribosomal protein S27)
- H1-0 (H1.0 linker histone)
- ALDH3A1 (aldehyde dehydrogenase 3 family member A1)
- KCNMA1 (potassium calcium-activated channel subfamily M alpha 1)
- ANKRD28 (ankyrin repeat domain 28)
- ABI3BP (ABI family member 3 binding protein)
- RPL35 (ribosomal protein L35)
- AHNAK (AHNAK nucleoprotein)
- ERO1A (endoplasmic reticulum oxidoreductase 1 alpha)
- POTEF (POTE ankyrin domain family member F)
- RPS20 (ribosomal protein S20)
- RACK1 (receptor for activated C kinase 1)
- HIVEP3 (HIVEP zinc finger 3)
- EXOC4 (exocyst complex component 4)
- CNTNAP3 (contactin associated protein family member 3)
- RPL28 (ribosomal protein L28)
- ASH1L (ASH1 like histone lysine methyltransferase)
- PABPC1 (poly(A) binding protein cytoplasmic 1)
- SH3BGRL3 (SH3 domain binding glutamate rich protein like 3)
- RTN3 (reticulon 3)
- IER3 (immediate early response 3)
- ARF1 (ARF GTPase 1)
- RPS13 (ribosomal protein S13)
- PDLIM5 (PDZ and LIM domain 5)
- RPL36 (ribosomal protein L36)

Set: Topotecan (hydrochloride)_Hs 766T
Topotecan (hydrochloride) perturbation in Hs 766T cell line (Tahoe Therapeutics)
